Lucanthone_HepG2/C3A
Homo sapiens, Harmonizome dataset Tahoe Therapeutics Tahoe 100M Perturbation Atlas

Lucanthone perturbation in HepG2/C3A cell line (Tahoe Therapeutics)

Set type: drug perturbation
Association: gene-drug perturbation associations by differential expression of gene following drug perturbation
Measurement: gene expression by RNA-seq

Increased expression (100):
- C3 (complement C3)
- NKD1 (NKD inhibitor of Wnt signaling pathway 1)
- SAMD4A (sterile alpha motif domain containing 4A)
- LRMDA (leucine rich melanocyte differentiation associated)
- FNDC3B (fibronectin type III domain containing 3B)
- DST (dystonin)
- SERPINA3 (serpin family A member 3)
- VEGFA (vascular endothelial growth factor A)
- FAT1 (FAT atypical cadherin 1)
- ROBO1 (roundabout guidance receptor 1)
- MAP4K4 (mitogen-activated protein kinase kinase kinase kinase 4)
- GPAM (glycerol-3-phosphate acyltransferase, mitochondrial)
- MYH9 (myosin heavy chain 9)
- VMP1 (vacuole membrane protein 1)
- ITPR2 (inositol 1,4,5-trisphosphate receptor type 2)
- EEF2 (eukaryotic translation elongation factor 2)
- RALGAPA2 (Ral GTPase activating protein catalytic subunit alpha 2)
- RBM39 (RNA binding motif protein 39)
- ARHGAP9 (Rho GTPase activating protein 9)
- ITGB1 (integrin subunit beta 1)
- PTPRM (protein tyrosine phosphatase receptor type M)
- CCNL1 (cyclin L1)
- TNS1 (tensin 1)
- HIVEP2 (HIVEP zinc finger 2)
- MACF1 (microtubule actin crosslinking factor 1)
- PLCB1 (phospholipase C beta 1)
- HNRNPA1 (heterogeneous nuclear ribonucleoprotein A1)
- TNS3 (tensin 3)
- EIF4B (eukaryotic translation initiation factor 4B)
- TNFAIP3 (TNF alpha induced protein 3)
- RPL3 (ribosomal protein L3)
- SPTBN1 (spectrin beta, non-erythrocytic 1)
- MAML2 (mastermind like transcriptional coactivator 2)
- ABCA1 (ATP binding cassette subfamily A member 1)
- TRIO (trio Rho guanine nucleotide exchange factor)
- DSPP (dentin sialophosphoprotein)
- YAP1 (Yes1 associated transcriptional regulator)
- FBF1 (Fas binding factor 1)
- TXNRD1 (thioredoxin reductase 1)
- LMCD1 (LIM and cysteine rich domains 1)
- MAGI3 (membrane associated guanylate kinase, WW and PDZ domain containing 3)
- JAG1 (jagged canonical Notch ligand 1)
- ZFAND3 (zinc finger AN1-type containing 3)
- NRIP1 (nuclear receptor interacting protein 1)
- SHB (SH2 domain containing adaptor protein B)
- ITGAV (integrin subunit alpha V)
- DSCAM (DS cell adhesion molecule)
- VCL (vinculin)
- PICALM (phosphatidylinositol binding clathrin assembly protein)
- MRTFA (myocardin related transcription factor A)
- CRY1 (cryptochrome circadian regulator 1)
- EPB41L2 (erythrocyte membrane protein band 4.1 like 2)
- ANXA5 (annexin A5)
- PCBP2 (poly(rC) binding protein 2)
- EEF1A1 (eukaryotic translation elongation factor 1 alpha 1)
- CCNY (cyclin Y)
- HNRNPA2B1 (heterogeneous nuclear ribonucleoprotein A2/B1)
- ACTR3 (actin related protein 3)
- APLP2 (amyloid beta precursor like protein 2)
- SESTD1 (SEC14 and spectrin domain containing 1)
- SMAD3 (SMAD family member 3)
- SIK3 (SIK family kinase 3)
- LCOR (ligand dependent nuclear receptor corepressor)
- DIAPH1 (diaphanous related formin 1)
- BCL2L1 (BCL2 like 1)
- ADAM9 (ADAM metallopeptidase domain 9)
- LPP (LIM domain containing preferred translocation partner in lipoma)
- FAM107B (family with sequence similarity 107 member B)
- SNTB1 (syntrophin beta 1)
- SEPTIN9 (septin 9)
- WDR43 (WD repeat domain 43)
- ZNF644 (zinc finger protein 644)
- PLEC (plectin)
- DNAH17 (dynein axonemal heavy chain 17)
- MAPK8 (mitogen-activated protein kinase 8)
- SOD2 (superoxide dismutase 2)
- HNRNPM (heterogeneous nuclear ribonucleoprotein M)
- DOCK4 (dedicator of cytokinesis 4)
- SFPQ (splicing factor proline and glutamine rich)
- ATP1A4 (ATPase Na+/K+ transporting subunit alpha 4)
- JMJD1C (jumonji domain containing 1C)
- CORO1C (coronin 1C)
- TTC28 (tetratricopeptide repeat domain 28)
- B4GALT5 (beta-1,4-galactosyltransferase 5)
- PTPN12 (protein tyrosine phosphatase non-receptor type 12)
- NPM1 (nucleophosmin 1)
- RAD23B (RAD23 nucleotide excision repair protein B)
- CUL3 (cullin 3)
- CEMIP2 (cell migration inducing hyaluronidase 2)
- EPC2 (enhancer of polycomb 2)
- ACTN4 (actinin alpha 4)
- PPP1R15A (protein phosphatase 1 regulatory subunit 15A)
- LMO7 (LIM domain 7)
- STK24 (serine/threonine kinase 24)
- LARP4 (La ribonucleoprotein 4)
- HNRNPA3 (heterogeneous nuclear ribonucleoprotein A3)
- EPHA2 (EPH receptor A2)
- ATP2A2 (ATPase sarcoplasmic/endoplasmic reticulum Ca2+ transporting 2)
- MTMR3 (myotubularin related protein 3)
- ZMIZ1 (zinc finger MIZ-type containing 1)

Decreased expression (100):
IGF2 SERPINA1 GAPDH MT2A TPT1 AKAP12 SERPINE1 ERRFI1 APOA2 PLOD2 ENO1 GPC3 FTL TIMP1 HSPA5 TM4SF1 RPS24 RPLP1 RPS8 AHSG RPS6 CP ZMYND8 RPL34 TFPI
RPL11 MARCKS ACSL4 RPLP0 RPL35A ERO1A SLC38A2 H1-0 RPL12 NDRG1 HSP90B1 P4HA1 KDM3A DDIT4 APOE IGFBP1 IRF2BP2 PABPC1 RPS19 SCD RPS29 PNRC1 RPLP2 APOB RPL32
RPS23 RRBP1 WDR45B STAU1 GDF15 ATP1B1 TMSB10 GNAS PERP PTTG1IP PDIA3 FN1 RPS27A AMBP PTPRF IER3 RPS11 HMGA1 FRMD5 PLIN2 RPL31 LOC112694756 GK ANGPTL8 NAP1L1
TAX1BP1 A2M LMAN1 S100A10 RPL5 SLC38A1 GCC2 RPS16 FMNL2 ARL6IP1 RPS5 S100A9 PGK1 WSB1 RPS10 NPEPPS APOC1 RPS13 RPL9 RPL7A RPL19 CTSB RACK1 UGP2 RPL27A
